Silenced gene: TVP23B
Species: Homo sapiens
Database: CM4AI KOLF21J CRISPRi Gene Perturbation Atlas, Harmonizome

Up-regulated genes (204):
ABCA13, ACOT12, ADGRG7, ADH1B, ALDH3A1, ALLC, AMDHD1, ANXA8, APOBEC1, ARHGEF4, ART3, ATOH1, ATP13A4, BCL2L15, BMP3, C10orf105, C2CD4B, C7orf57, C9, CATIP, CATSPERD, CD247, CD46, CDYL2, CELA3A,
CEP85L, CER1, CIMIP1, CLEC18B, CLEC5A, CRYBB2, CTRB2, CYP21A2, CYP2D6, DEFB109B, DEFB136, DSG1, DUOXA1, DUSP13B, DUSP8, DYDC1, ELAVL3, EMX2, EPCIP, FAM120C, FAM167A, FAM9B, FBXL8, FCGBP, FCRLB,
FMO3, FN1, FOLR1, FSCN2, GABRR1, GALNTL5, GATA4, GBP6, GDF7, GJD2, GP5, GPD1, GPR26, GRM6, GRXCR2, H2BC1, HES5, HES7, HEXIM1, HOMER3, HTR3C, HVCN1, IBTK, IFIT2, IFNL2,
IL37, INTS7, IQCN, IRF3, KCNE1, KCNJ1, KCNK3, KCNV1, KHK, KIAA1755, KIF4B, KIFC1, LDAH, LGALS4, LGI1, LHFPL7, LIG3, LIMS3, LRRC56, LRRC74A, LST1, LY96, LYZ, MAGEA12, MALRD1,
MARS1, METTL15, MFAP3L, MOB1A, MRPL30, MT1G, MT4, MYOG, MYOM2, MYOM3, NEU4, NOXRED1, NPAS1, NPAS4, NPIPB9, NTSR2, OR2A1, P2RX2, PANX3, PAX2, PDYN, PGAM4, PHF24, PHYHIPL, PIGT,
PIK3R1, PLA2G4D, PLAC8L1, PLCL1, PLEKHA7, PNLIPRP2, PNMA5, POLR2F, POTEI, POU3F3, PPID, PPP1R3A, PRDM13, PROS1, PTPN1, RCVRN, RHAG, RIN1, RIPK3, RNF148, RNF222, RNF6, RXFP1, RXFP2, SAPCD1,
SBSN, SEMA3F, SERPINB7, SERPINF1, SERTM2, SGF29, SIGLEC9, SLAMF6, SLC22A11, SLC22A7, SLC25A41, SLC28A2, SLC38A3, SLC39A11, SLC51B, SLC7A5, SLC9A3, SMIM47, SPAM1, SPATA25, SPMIP8, SQOR, STYXL2, SYT7, TAS2R1,
TBX21, TGFBI, TGM1, THSD8, THTPA, TMA7B, TMCO5A, TMEM123, TMEM132C, TMEM95, TMPRSS11F, TMPRSS3, TRAF3IP3, TRPC7, TSPAN19, TUBB1, TWF1, VAV1, VN1R2, VSIG10L2, VTN, XCR1, YIPF7, ZC3H12D, ZKSCAN8,
ZNF366, ZNF467, ZNF556, ZSCAN4
